Gene list: Sinomenine_SW 1271
Species: Homo sapiens
Database: Harmonizome dataset Tahoe Therapeutics Tahoe 100M Perturbation Atlas
Description: Sinomenine perturbation in SW 1271 cell line (Tahoe Therapeutics)
Set type: drug perturbation
Association: gene-drug perturbation associations by differential expression of gene following drug perturbation
Measurement: gene expression by RNA-seq

Increased expression (100):
- HSP90B1 (heat shock protein 90 beta family member 1)
- ERRFI1 (ERBB receptor feedback inhibitor 1)
- MAP3K2 (mitogen-activated protein kinase kinase kinase 2)
- JMJD1C (jumonji domain containing 1C)
- TRIO (trio Rho guanine nucleotide exchange factor)
- BICD1 (BICD cargo adaptor 1)
- KMT2E (lysine methyltransferase 2E (inactive))
- SVIL (supervillin)
- TPT1 (tumor protein, translationally-controlled 1)
- GFPT1 (glutamine--fructose-6-phosphate transaminase 1)
- PHLDB2 (pleckstrin homology like domain family B member 2)
- BMPR2 (bone morphogenetic protein receptor type 2)
- ANGPTL4 (angiopoietin like 4)
- FNDC3B (fibronectin type III domain containing 3B)
- MAP3K5 (mitogen-activated protein kinase kinase kinase 5)
- ANXA2 (annexin A2)
- BCAR3 (BCAR3 adaptor protein, NSP family member)
- NFE2L2 (NFE2 like bZIP transcription factor 2)
- ITCH (itchy E3 ubiquitin protein ligase)
- DNAAF9 (dynein axonemal assembly factor 9)
- ERO1A (endoplasmic reticulum oxidoreductase 1 alpha)
- ARHGEF12 (Rho guanine nucleotide exchange factor 12)
- RSF1 (remodeling and spacing factor 1)
- UGCG (UDP-glucose ceramide glucosyltransferase)
- FTH1 (ferritin heavy chain 1)
- SEMA3C (semaphorin 3C)
- NCEH1 (neutral cholesterol ester hydrolase 1)
- ITGA2 (integrin subunit alpha 2)
- SMURF2 (SMAD specific E3 ubiquitin protein ligase 2)
- ZBTB38 (zinc finger and BTB domain containing 38)
- QKI (QKI, KH domain containing RNA binding)
- IMMP2L (inner mitochondrial membrane peptidase subunit 2)
- BSG (basigin (Ok blood group))
- SH3KBP1 (SH3 domain containing kinase binding protein 1)
- PAWR (pro-apoptotic WT1 regulator)
- CHCHD3 (coiled-coil-helix-coiled-coil-helix domain containing 3)
- HSPH1 (heat shock protein family H (Hsp110) member 1)
- ANXA1 (annexin A1)
- PNN (pinin, desmosome associated protein)
- ZNF254 (zinc finger protein 254)
- MBNL2 (muscleblind like splicing regulator 2)
- MARCHF4 (membrane associated ring-CH-type finger 4)
- SERPINE1 (serpin family E member 1)
- TXNRD1 (thioredoxin reductase 1)
- CUL1 (cullin 1)
- PARP4 (poly(ADP-ribose) polymerase family member 4)
- ITGB1 (integrin subunit beta 1)
- CCNH (cyclin H)
- TRPC4AP (transient receptor potential cation channel subfamily C member 4 associated protein)
- SNX9 (sorting nexin 9)
- PPP3R1 (protein phosphatase 3 regulatory subunit B, alpha)
- SRRM1 (serine and arginine repetitive matrix 1)
- SLC16A3 (solute carrier family 16 member 3)
- DNM1L (dynamin 1L)
- DTNB (dystrobrevin beta)
- SLMAP (sarcolemma associated protein)
- VEZT (vezatin, adherens junctions transmembrane protein)
- VRK2 (VRK serine/threonine kinase 2)
- PACS1 (phosphofurin acidic cluster sorting protein 1)
- PIAS1 (protein inhibitor of activated STAT 1)
- HILPDA (hypoxia inducible lipid droplet associated)
- ACSL3 (acyl-CoA synthetase long chain family member 3)
- IQGAP1 (IQ motif containing GTPase activating protein 1)
- CCDC146 (coiled-coil domain containing 146)
- ZNF638 (zinc finger protein 638)
- ITGB5 (integrin subunit beta 5)
- CFH (complement factor H)
- FCHSD2 (FCH and double SH3 domains 2)
- LRCH3 (leucine rich repeats and calponin homology domain containing 3)
- ARHGEF28 (Rho guanine nucleotide exchange factor 28)
- FAM13A (family with sequence similarity 13 member A)
- AHNAK2 (AHNAK nucleoprotein 2)
- AXL (AXL receptor tyrosine kinase)
- FBXL17 (F-box and leucine rich repeat protein 17)
- MACF1 (microtubule actin crosslinking factor 1)
- LARS1 (leucyl-tRNA synthetase 1)
- RHBDD1 (rhomboid domain containing 1)
- IL1RAP (interleukin 1 receptor accessory protein)
- RPLP1 (ribosomal protein lateral stalk subunit P1)
- TET3 (tet methylcytosine dioxygenase 3)
- DYNC1I2 (dynein cytoplasmic 1 intermediate chain 2)
- UBXN4 (UBX domain protein 4)
- STEAP3 (STEAP3 metalloreductase)
- SLC35E3 (solute carrier family 35 member E3)
- TMEM263 (transmembrane protein 263)
- MAP3K20 (mitogen-activated protein kinase kinase kinase 20)
- LEPROT (leptin receptor overlapping transcript)
- FMNL2 (formin like 2)
- GNB1 (G protein subunit beta 1)
- PHF3 (PHD finger protein 3)
- SEC62 (SEC62 preprotein translocation factor)
- WWOX (WW domain containing oxidoreductase)
- RUFY1 (RUN and FYVE domain containing 1)
- TUBB (tubulin beta class I)
- CDK7 (cyclin dependent kinase 7)
- IRF2BP2 (interferon regulatory factor 2 binding protein 2)
- ZNFX1 (zinc finger NFX1-type containing 1)
- RNF145 (ring finger protein 145)
- STXBP1 (syntaxin binding protein 1)
- BRAF (B-Raf proto-oncogene, serine/threonine kinase)

Decreased expression (100):
GAPDH, ZC3HAV1, CD44, PCBP2, NPM1, PKM, NAMPT, HNRNPC, UBC, PTMA, RPL23, PABPC1, EEF2, HNRNPA2B1, VIM, PRELID2, PITPNC1, CSDE1, ZNF292, MCL1, HSP90AB1, ARHGAP26, AKAP13, POLR2A, NAP1L1,
NUP58, RPS13, ATRX, CEP250, CREBRF, ABL1, WNK1, RPS27A, AGAP1, NR3C1, POTEF, USP22, TAS2R14, ATP13A3, AP2B1, APLP2, TOP2A, CALM1, KCNMA1, EGR1, S100A9, PICALM, GBE1, ANKRD28, RPS6,
CUL5, VPS53, DDX46, EIF2S2, KMT2C, RAB6A, ARB2A, ENO2, SPDYA, TMSB10, CWF19L2, RPL37, PRRC2C, VPS13A, DYNC2H1, ERCC6L2, ITPR2, HDAC9, PDCD6IP, PCCA, NR1D2, HNRNPH1, DDX5, FUS, DIAPH3,
RAB10, PRP4K, BRD4, GLS2, ENO1, HMGA2, DYRK1A, TUBB4B, PTGES3, STRN3, TRIP12, PRSS23, ERGIC3, OSMR, PRPF8, ETV1, JUN, CTNNB1, CALU, KDM5A, DST, FNIP1, USP15, HNRNPH3, VPS72
